Organism: Homo sapiens
Source: Harmonizome dataset LINCS L1000 CMAP CRISPR Knockout Consensus Signatures
Set type: gene perturbation
Association: gene-gene associations by differential expression of gene A following perturbation of gene B
Measurement: gene expression by L1000 assay

Increased expression (248):
SSBP2, PLAAT3, LSM5, STXBP2, JCHAIN, FTH1, TFPI2, AMIGO2, APOD, ANPEP, PRKAR2B, PDGFC, ARHGAP29, ALOX5, IGFBP1, PTGS2, DEGS1, UCP2, GNG11, IPO13, PRKCI, TPSAB1, ABCC4, TLN1, SPON2,
GADD45A, SKIC2, BIK, FGG, PTK2B, SLC30A1, PRKAR1A, TGFB1, TAX1BP3, TIMM22, EPHX1, NT5E, CFB, COL6A2, RNF19B, MAGEB2, XIC, SCUBE2, MAGEA3, KRT7, EML3, RAI2, EFHD2, SLC3A1, SMAD7,
ADAM9, LDOC1, SLC39A4, G0S2, HDAC9, CHAC1, DGKZ, STK26, BCL2L1, TRIM8, CLGN, HMGCS1, PEG10, PGRMC2, LAMA5, PLA1A, FAM117A, STC2, APOB, PAEP, ADIRF, NBEA, EMP3, PLD3, FKBP9,
ATP5ME, HOXB2, BAD, TXLNA, GNA11, SCAND1, NRGN, ZBTB18, IER5, P4HTM, PLAAT4, PDGFA, ELK3, SNAI2, MUC16, TYMP, HIC2, LIMD2, ISYNA1, SDCBP, BEX4, DCLK1, NKX3-1, ATP5F1E, FASN,
AMDHD2, CYP1B1, MICAL2, PMP22, DEPTOR, MEIS1, SLC4A2, DDAH1, SLC20A1, PBLD, GSDME, CD4, LDLRAD4, LIMS1, POU2AF1, PDLIM4, SDC3, HMGA1, SCGB1D2, RRS1, ZNF217, EVI5, PLEC, PLK2, CYP4B1,
HSPA6, HABP2, TOB1, GAS6, ACSL4, HSPA1A, KIAA0930, GALC, RAMP1, MAOA, WTAP, PDGFD, NCKAP1, ACSL1, ZFP36L1, MMD, MXRA5, RIN2, DVL3, ZNF395, ZCCHC2, NMU, VTCN1, CFD, GRK2,
TPST2, RAD21, ANXA4, VEGFB, PPP1R3C, WASF1, WT1, ASS1, AGRN, C11orf24, PLAAT1, TUBA4A, METTL5, TTI1, SH3BGRL, RAB21, DDX3X, ITGA3, PXDC1, ZNF329, GPNMB, LTBP2, RAP2B, FCER1G, SRGN,
IFT25, EFR3A, MDK, CCNG2, HOXD1, ST6GAL1, GRINA, MED16, CXCL9, E2F2, PPP1R16B, CEBPA, AHR, HAUS3, DPY19L1, ITGAV, MICALL2, MAZ, FZD2, MRPL12, NID2, PLPPR1, SIKE1, GREM1, KCNS3,
CTSA, PRKCSH, C2, MGAT2, ZBTB16, ACVR1, TMSB15A, DPP4, RNASE1, ZNF580, SCPEP1, NCDN, ARL4A, CD40, PNOC, STC1, ARID1A, SERPINE2, TSPAN15, SGMS1, CCL2, INTS1, PLCB3, PLXND1, CHN2,
MLPH, HIP1R, SLC2A6, PICALM, SC5D, LDHB, XAB2, PDE4A, UBXN2B, RNF6, ARMCX6, ZNF423, CLCN4, GNAS, RPS27L, CLSTN2, SLC37A4, MBOAT7, MAGEA12, LY6E, CENPT, AZF1, BASP1

Decreased expression (250):
S100A7 FABP7 CXCL12 ASCL1 PTPRN2 NEBL LY6D PI3 TARBP1 PTPRZ1 KLF6 DLST TRH IFRD2 ANXA6 LGALS13 PRMT1 SLC4A4 SPRR1B MAP7 NR2F2 GPM6B NFATC3 SLC27A2 TFF1
PAN2 AKR1B10 IMPA2 S100P NHERF1 ASH2L ACKR3 HACD3 COG7 WASHC4 SRSF1 PTCH1 SPRR3 SPRR1A CXCL8 RMND1 ERAP2 COQ8A ME2 DSG3 PDE4B BAALC MAL LTF PLPBP
SPINK5 PRKCQ MMP12 SERPINB4 NPR3 GATD3 U2AF1 RNFT1 MYBPC1 FHL1 TNNC1 FERMT1 OPHN1 NR1D2 SCD5 TMED9 ELAVL1 ADAM28 RFC2 PEBP1 PCSK1 PMP2 CA2 ID4 ABLIM1
EXOC5 FBLN5 RPS6KA1 YIPF5 SDC2 SRPX2 CD59 EMP2 HERPUD1 GPC3 SPRR2B CRK CTSS NRN1 SERPINA3 DNAJA3 GTPBP8 ATG5 TMPRSS11E EIF4EBP1 NTRK2 GLIPR1 HSP90AA1 PCYOX1 TNFAIP3
TGFBR2 GSTA4 ACTB FXYD3 RBMS1 TCN1 GNA13 NUDT21 MDFIC RHOH SCAMP1 CRABP1 PLP1 LRRN3 FGFR1 ATF3 ACTA1 HSBP1 CLCA4 XPO7 TMOD3 BCL2A1 RSL1D1 SLC35A5 ATP5F1C
PDIA3 GALNT12 CDH3 RHOBTB3 KYNU DLD KHDRBS3 GDI2 ATP5F1B B3GNT2 ERLIN2 TUBB2B SCNN1A TYRP1 NPM1 LMAN1 HPGD SFRP1 CEACAM5 KRCC1 COG5 HSPD1 MRPS18B NMD3 AP1S1
RAD23B TTN SLC2A5 CFDP1 CXCL5 CARHSP1 CAPRIN1 KRT6A NUCKS1 CDC42 GATC RCAN1 SRP72 SET TFDP1 GYPC CCNA2 ETS1 CCL14 GLTP AHI1 HMOX2 FGFBP1 FGF13 GABRP
ANXA3 ACAA2 ANOS1 OLFM1 FAM171A1 CHEK2 ESRP1 IKBKE LCP1 DNAJC7 HBEGF AK4 CEACAM1 CLDN8 SH3BGR FBN1 ADPRM SERPINB5 SYK PRR5L CHGB SERPINB3 BMAL2 MSX1 CALCA
NRCAM DCTN4 TMEM230 MAGI2 SLC16A1 C1S LIG1 PROM1 RHOA KRT1 ARPC5 PSAT1 ANXA2 PTGER4 VSNL1 GOT2 MRPL42 UQCRC2 RBBP4 TMPRSS11D NCK1 TMPRSS4 SULT1B1 PALLD TACC1
DEFB4A MREG COMMD10 FMO2 ADM TARP ALDH3A1 KLF9 FABP4 SCEL GPA33 SPARCL1 PLS3 PLN TCAF1 SPRY2 TREM1 CXCL2 NUP37 SLN TRIM36 IRF8 BAX PCSK1N KIF1B

Set: DOCK3
dedicator of cytokinesis 3. This gene is specifically expressed in the central nervous system (CNS). It encodes a member of the DOCK (dedicator of cytokinesis) family of guanine nucleotide exchange factors (GEFs). This protein, dedicator of cytokinesis 3 (DOCK3), is also known as modifier of cell adhesion (MOCA) and presenilin-binding protein (PBP). The DOCK3 and DOCK1, -2 and -4 share several conserved amino acids in their DHR-2 (DOCK homology region 2) domains that are required for GEF activity, and bind directly to WAVE proteins [Wiskott-Aldrich syndrome protein (WASP) family Verprolin-homologous proteins] via their DHR-1 domains. The DOCK3 induces axonal outgrowth in CNS by stimulating membrane recruitment of the WAVE complex and activating the small G protein Rac1. This gene is associated with an attention deficit hyperactivity disorder-like phenotype by a complex chromosomal rearrangement. [provided by RefSeq, Aug 2010] (NCBI Entrez Gene Database, 1795)
Link: https://ncbi.nlm.nih.gov/gene/1795
